Gene set: BRD-A16700644_ISOXSUPRINE HYDROCHLORIDE_A375_6.0_h_10.0_um
Species: Homo sapiens
Database: Harmonizome dataset LINCS L1000 CMAP Signatures of Differentially Expressed Genes for Small Molecules
Set type: small molecule perturbation
Association: gene-small molecule associations by differential expression of gene following small molecule perturbation
Measurement: gene expression by L1000 assay

Increased expression (79):
1060P11.3, ACKR3, ACTA1, ADIRF, ALB, AREG, ARNT2, ASS1, AZGP1, BEX3, BEX4, CA2, CACNA2D2, CAV1, CD40, CDKN2C, CEACAM1, CHI3L1, CKM, CLIC5, CPE, CXCL10, CXCL11, CXCL5, CXCL9,
DIPK1A, DLK1, DNAJC12, DST, EFEMP1, EIF5A, FABP4, FCGBP, FGFR2, FHL1, FST, FTH1, H4C3, HSD17B2, IGL, LYZ, MAOB, MME, MMP7, MT1E, MT1F, MT1G, MT1H, MT1HL1, MT1M,
MT1X, MYBPC1, MYH2, MYL1, MYL2, NEB, NMU, P3H2, PDK4, PTGS1, RGCC, RNASE4, RNF128, RPS6KA5, SAMSN1, SCUBE2, SFRP1, SLC39A14, SLN, SOCS2, TF, TFPI2, TNNT1, TPD52, TRD,
TRDV3, TTN, TXNIP, ZNF395

Decreased expression (13):
BPIFA1, CD24, CDKN1A, NEFL, PAK1, PRSS23, RHOB, RNF11, S100A2, S100A7, SLPI, SRC, TGM2
